# AB-34-DD27_0.1uM

Organism: Homo sapiens
Source: Harmonizome dataset NIBR DRUG-seq U2OS MoA Box Gene Expression Profiles
Set type: drug perturbation
Association: gene-drug perturbation associations by differential expression of gene following drug perturbation
Measurement: gene expression by RNA-seq

Dose=0.1uM, 3-Hydroxyflavone, DNA binder;Drugs Acting on Beta-Amyloid targeting CYP1A1, HSD17B7, HSD17B10, HSD17B2, HSD17B8, HSD17B6, HSD17B12, HSD17B11, HSD17B14, HSD17B13 (Novartis, 11349)

Increased expression (1):
- PCDHGA11 (protocadherin gamma subfamily A, 11)

Link: https://pubchem.ncbi.nlm.nih.gov/compound/11349
